Organism: Homo sapiens
Source: Harmonizome dataset Tahoe Therapeutics Tahoe 100M Perturbation Atlas
Set type: drug perturbation
Association: gene-drug perturbation associations by differential expression of gene following drug perturbation
Measurement: gene expression by RNA-seq

Increased expression (100):
- EEF2 (eukaryotic translation elongation factor 2)
- EXT1 (exostosin glycosyltransferase 1)
- CD44 (CD44 molecule (IN blood group))
- NPM1 (nucleophosmin 1)
- HIVEP2 (HIVEP zinc finger 2)
- HSP90AA1 (heat shock protein 90 alpha family class A member 1)
- HSP90AB1 (heat shock protein 90 alpha family class B member 1)
- RPS2 (ribosomal protein S2)
- EEF1A1 (eukaryotic translation elongation factor 1 alpha 1)
- NEDD4L (NEDD4 like E3 ubiquitin protein ligase)
- NALF1 (NALCN channel auxiliary factor 1)
- HSPA8 (heat shock protein family A (Hsp70) member 8)
- RPL23 (ribosomal protein L23)
- PPP1R15A (protein phosphatase 1 regulatory subunit 15A)
- PCBP2 (poly(rC) binding protein 2)
- ABL2 (ABL proto-oncogene 2, non-receptor tyrosine kinase)
- RPS12 (ribosomal protein S12)
- SAMD4A (sterile alpha motif domain containing 4A)
- FTL (ferritin light chain)
- RPL12 (ribosomal protein L12)
- HDAC9 (histone deacetylase 9)
- MYH9 (myosin heavy chain 9)
- MCTP1 (multiple C2 and transmembrane domain containing 1)
- EIF1 (eukaryotic translation initiation factor 1)
- HMGA2 (high mobility group AT-hook 2)
- RPS3 (ribosomal protein S3)
- RACK1 (receptor for activated C kinase 1)
- FLNA (filamin A)
- SLC2A3 (solute carrier family 2 member 3)
- FTH1 (ferritin heavy chain 1)
- ZSWIM6 (zinc finger SWIM-type containing 6)
- RPL37A (ribosomal protein L37a)
- RPS8 (ribosomal protein S8)
- ERRFI1 (ERBB receptor feedback inhibitor 1)
- EIF4B (eukaryotic translation initiation factor 4B)
- RPS18 (ribosomal protein S18)
- NAV3 (neuron navigator 3)
- RPS17 (ribosomal protein S17)
- SIPA1L1 (signal induced proliferation associated 1 like 1)
- PRKDC (protein kinase, DNA-activated, catalytic subunit)
- RASSF8 (Ras association domain family member 8)
- DNAJC5 (DnaJ heat shock protein family (Hsp40) member C5)
- HNRNPA1 (heterogeneous nuclear ribonucleoprotein A1)
- MSN (moesin)
- HSPD1 (heat shock protein family D (Hsp60) member 1)
- RPL27 (ribosomal protein L27)
- HNRNPA2B1 (heterogeneous nuclear ribonucleoprotein A2/B1)
- RPS4X (ribosomal protein S4 X-linked)
- TLN1 (talin 1)
- IMMP2L (inner mitochondrial membrane peptidase subunit 2)
- LOC102724023 (glutamine amidotransferase class 1 domain containing 3B)
- RPL3 (ribosomal protein L3)
- RPL7 (ribosomal protein L7)
- EIF4G2 (eukaryotic translation initiation factor 4 gamma 2)
- ASPH (aspartate beta-hydroxylase)
- SON (SON DNA and RNA binding protein)
- TXNIP (thioredoxin interacting protein)
- ZNF638 (zinc finger protein 638)
- YBX1 (Y-box binding protein 1)
- ETS1 (ETS proto-oncogene 1, transcription factor)
- APLP2 (amyloid beta precursor like protein 2)
- GPHN (gephyrin)
- PALM2AKAP2 (PALM2 and AKAP2 fusion)
- BRD2 (bromodomain containing 2)
- TPM3 (tropomyosin 3)
- MARCHF4 (membrane associated ring-CH-type finger 4)
- NFATC2 (nuclear factor of activated T cells 2)
- CRIM1 (cysteine rich transmembrane BMP regulator 1)
- NAP1L1 (nucleosome assembly protein 1 like 1)
- RPL26 (ribosomal protein L26)
- FRMD6 (FERM domain containing 6)
- SDCCAG8 (SHH signaling and ciliogenesis regulator SDCCAG8)
- RFX3 (regulatory factor X3)
- SET (SET nuclear proto-oncogene)
- KLHL29 (kelch like family member 29)
- RPL5 (ribosomal protein L5)
- IRS2 (insulin receptor substrate 2)
- DCBLD2 (discoidin, CUB and LCCL domain containing 2)
- DYNC1H1 (dynein cytoplasmic 1 heavy chain 1)
- MGAT5 (alpha-1,6-mannosylglycoprotein 6-beta-N-acetylglucosaminyltransferase)
- IPO7 (importin 7)
- SFPQ (splicing factor proline and glutamine rich)
- ASAP1 (ArfGAP with SH3 domain, ankyrin repeat and PH domain 1)
- CTNNA1 (catenin alpha 1)
- RPS6 (ribosomal protein S6)
- MT2A (metallothionein 2A)
- EIF5 (eukaryotic translation initiation factor 5)
- OR51B5 (olfactory receptor family 51 subfamily B member 5)
- RPS19 (ribosomal protein S19)
- ITGA6 (integrin subunit alpha 6)
- EFNB2 (ephrin B2)
- EEF1G (eukaryotic translation elongation factor 1 gamma)
- RPLP1 (ribosomal protein lateral stalk subunit P1)
- DNAJA1 (DnaJ heat shock protein family (Hsp40) member A1)
- TEAD1 (TEA domain transcription factor 1)
- RPS7 (ribosomal protein S7)
- TAF1 (TATA-box binding protein associated factor 1)
- ATF4 (activating transcription factor 4)
- EPG5 (ectopic P-granules 5 autophagy tethering factor)
- EIF3A (eukaryotic translation initiation factor 3 subunit A)

Decreased expression (100):
MMP12, SLC8A1, GAPDH, PLEKHA5, LSAMP, HSP90B1, PHACTR1, DST, TMSB10, CDH13, PRKG1, VIM, FN1, ADAMTS6, GPC6, PTCHD4, ANXA2, PTK2, LIMCH1, CD109, SBF2, GNAS, HSPA5, TPM4, APBB2,
CALM1, ENKUR, CFAP251, C2CD2, DTNA, SCD, BNC2, UBR5, LRRFIP1, SRGAP1, GBE1, MAP3K20, ADAM9, ALCAM, PTMA, SAMD3, RBMS1, VCL, KCNMA1, ERBIN, DNER, TENM2, MAP3K7CL, BIRC6, KIAA1217,
REV3L, ZNF804A, NDRG1, NTM, KPNB1, HAS2, CNOT2, SLC38A2, WSB1, MAP4, ZMYM2, EFNA5, VEPH1, CDC42BPA, TAS2R14, IFI16, TANC2, PTBP3, TMEM263, WDR45B, ARID2, ANK3, SUPT3H, JARID2, UGCG,
ACTR2, CDK17, WWC1, PABPC1, RBMS3, ELL2, EPB41L2, CUX1, SETD5, SPAG9, LMAN1, RIC1, P4HB, VCAN, ZNF292, NF1, MAPKAP1, WASF2, DIAPH2, MARCKS, TBL1XR1, ABCA1, PAN3, NPC1, BMPR2

Gene list: RMC-6236_LOX-IMVI
RMC-6236 perturbation in LOX-IMVI cell line (Tahoe Therapeutics)
